Compound: cefapirin
Species: Homo sapiens
Database: DSigDB
Evidence: expression signature from Connectivity Map microarrays

Down in HL60 cells (1):
COG5

Up in HL60 cells (1):
- COPA (coat protein complex I subunit alpha)

Down in MCF7 cells (1):
PIP5K1A

Down in PC3 cells (1):
- PPP3R1 (protein phosphatase 3 regulatory subunit B, alpha)
